Elagolix sodium_NCI-H23
Homo sapiens, Harmonizome dataset Tahoe Therapeutics Tahoe 100M Perturbation Atlas

Elagolix sodium perturbation in NCI-H23 cell line (Tahoe Therapeutics)

Set type: drug perturbation
Association: gene-drug perturbation associations by differential expression of gene following drug perturbation
Measurement: gene expression by RNA-seq

Increased expression (100):
AKAP12 HSP90AB1 MCL1 EEF2 SYNE2 HSPA8 PLEC MYH9 ACTG1 TPM3 DNAJA1 PRRC2A HIVEP2 HNRNPA1 FLNA BRD2 CEP250 MDGA2 RPL3 ERRFI1 ITPR2 INTS6 AEBP2 DNAJC5 HLA-C
KTN1 KRT18 HNRNPA2B1 PRKCE ZSWIM6 PITPNC1 TLN1 DDX5 LOC112694756 DSPP HSP90AA1 BNIP3L EIF4H ACTN1 HOMER1 UBAP2L PTPRN2 AGO2 CMIP DPYSL2 HMOX1 EGR1 RBM19 ITGB1 SEPTIN9
HELZ2 DCAF8 GOLGB1 GABARAPL1 SFPQ SPIRE1 WWOX KCNMA1 HDAC4 NUMA1 YBX1 PPP1R15A RPS3 AHNAK2 APLP2 NFE2L1 SRRM2 MACF1 CTTN SPTAN1 SLC9A1 CCT3 SF3B1 SET PABPC1L
PDLIM5 DDIT3 PRELID2 STIP1 SNRNP200 SHB FOS DST HUWE1 TPM2 FKBP4 AMOTL2 UBASH3B TPI1 NT5E GBE1 LOXL2 NEK10 KIF1A ARAP1 ERO1A FERMT2 MGAT5 MSN CCDC200

Decreased expression (100):
- GAPDH (glyceraldehyde-3-phosphate dehydrogenase)
- PTMA (prothymosin alpha)
- TFPI2 (tissue factor pathway inhibitor 2)
- TMSB10 (thymosin beta 10)
- HSPA5 (heat shock protein family A (Hsp70) member 5)
- VIM (vimentin)
- HSP90B1 (heat shock protein 90 beta family member 1)
- RBM39 (RNA binding motif protein 39)
- TAS2R14 (taste 2 receptor member 14)
- STAT1 (signal transducer and activator of transcription 1)
- IMMP2L (inner mitochondrial membrane peptidase subunit 2)
- TXNRD1 (thioredoxin reductase 1)
- ZFR (zinc finger RNA binding protein)
- USP34 (ubiquitin specific peptidase 34)
- RPS21 (ribosomal protein S21)
- ZFAND3 (zinc finger AN1-type containing 3)
- CALM2 (calmodulin 2)
- KDM3A (lysine demethylase 3A)
- BBX (BBX high mobility group box domain containing)
- OSMR (oncostatin M receptor)
- PUM2 (pumilio RNA binding family member 2)
- TRIO (trio Rho guanine nucleotide exchange factor)
- SBF2 (SET binding factor 2)
- PHIP (PHIP subunit of CUL4-Ring ligase complex)
- ANKRD12 (ankyrin repeat domain 12)
- TPT1 (tumor protein, translationally-controlled 1)
- TMEM165 (transmembrane protein 165)
- CAPZA1 (capping actin protein of muscle Z-line subunit alpha 1)
- NF1 (neurofibromin 1)
- ARID2 (AT-rich interaction domain 2)
- MKLN1 (muskelin 1)
- IGF2BP3 (insulin like growth factor 2 mRNA binding protein 3)
- MYL12B (myosin light chain 12B)
- WASF2 (WASP family member 2)
- RPS24 (ribosomal protein S24)
- PPP2R5E (protein phosphatase 2 regulatory subunit B'epsilon)
- ZBTB20 (zinc finger and BTB domain containing 20)
- KHDRBS1 (KH RNA binding domain containing, signal transduction associated 1)
- SENP6 (SUMO specific peptidase 6)
- NUCKS1 (nuclear casein kinase and cyclin dependent kinase substrate 1)
- LATS2 (large tumor suppressor kinase 2)
- RICTOR (RPTOR independent companion of MTOR complex 2)
- ZNF292 (zinc finger protein 292)
- EML4 (EMAP like 4)
- ASH1L (ASH1 like histone lysine methyltransferase)
- PHLDB2 (pleckstrin homology like domain family B member 2)
- ARPC2 (actin related protein 2/3 complex subunit 2)
- LRPPRC (leucine rich pentatricopeptide repeat containing)
- PNPT1 (polyribonucleotide nucleotidyltransferase 1)
- NCOA7 (nuclear receptor coactivator 7)
- RPS8 (ribosomal protein S8)
- PTPN12 (protein tyrosine phosphatase non-receptor type 12)
- ANKRD28 (ankyrin repeat domain 28)
- PABPC1 (poly(A) binding protein cytoplasmic 1)
- SETD5 (SET domain containing 5)
- MIS18BP1 (MIS18 binding protein 1)
- MNAT1 (MNAT1 component of CDK activating kinase)
- NAP1L1 (nucleosome assembly protein 1 like 1)
- CD2AP (CD2 associated protein)
- BASP1 (brain abundant membrane attached signal protein 1)
- PAN3 (poly(A) specific ribonuclease subunit PAN3)
- WSB1 (WD repeat and SOCS box containing 1)
- RPS15 (ribosomal protein S15)
- TRPC4AP (transient receptor potential cation channel subfamily C member 4 associated protein)
- MAP4 (microtubule associated protein 4)
- AP3B1 (adaptor related protein complex 3 subunit beta 1)
- XPO1 (exportin 1)
- CCDC91 (coiled-coil domain containing 91)
- RPS27A (ribosomal protein S27a)
- GNB1 (G protein subunit beta 1)
- TNPO3 (transportin 3)
- MYL12A (myosin light chain 12A)
- PGK1 (phosphoglycerate kinase 1)
- ZCCHC7 (zinc finger CCHC-type containing 7)
- RTN4 (reticulon 4)
- YWHAB (tyrosine 3-monooxygenase/tryptophan 5-monooxygenase activation protein beta)
- PHF20 (PHD finger protein 20)
- FBXO11 (F-box protein 11)
- RPLP0 (ribosomal protein lateral stalk subunit P0)
- PPP6R3 (protein phosphatase 6 regulatory subunit 3)
- LUC7L2 (LUC7 like 2, pre-mRNA splicing factor)
- NIPBL (NIPBL cohesin loading factor)
- RPL26 (ribosomal protein L26)
- CNOT2 (CCR4-NOT transcription complex subunit 2)
- BRWD3 (bromodomain and WD repeat domain containing 3)
- ACTR2 (actin related protein 2)
- OGA (O-GlcNAcase)
- KMT2A (lysine methyltransferase 2A)
- NCAPD2 (non-SMC condensin I complex subunit D2)
- TLK1 (tousled like kinase 1)
- ARL6IP1 (ARL6 interacting reticulophagy regulator 1)
- CCT4 (chaperonin containing TCP1 subunit 4)
- GOLGA4 (golgin A4)
- RBM25 (RNA binding motif protein 25)
- RPL35A (ribosomal protein L35a)
- SINHCAF (SIN3-HDAC complex associated factor)
- UBE2H (ubiquitin conjugating enzyme E2 H)
- COG5 (component of oligomeric golgi complex 5)
- BIRC6 (baculoviral IAP repeat containing 6)
- POLR2A (RNA polymerase II subunit A)
